Organism: Homo sapiens
Source: Enrichr library LINCS L1000 CRISPR KO Consensus Sigs
Set type: genes differentially expressed after knockdown, knockout, mutation or overexpression of the named gene
Resource: https://maayanlab.cloud/sigcom-lincs/#/Download

Up-regulated or higher (245):
ANXA6, PCTP, GATC, PRIM1, PRKDC, ADH1C, NPIPB3, DNAJA3, SSR3, LDB3, APLP1, AGTR1, LACTB2, NRCAM, CDKN3, ACKR3, NID1, TPM4, CASP1, PLN, TYRP1, DLGAP5, GCA, CTSS, SAMSN1,
MAGEA6, AHR, SRPX2, LRRC37A3, ARRB2, IFNAR1, RAD54B, ALCAM, PRUNE2, MTMR11, IMPA2, KLK6, ZNF652, KCTD12, FBN1, DPYD, TCF21, TOX, CEMIP, HEPH, AKR7A3, FEZ1, BIRC5, SPARC, FAR2,
LYZ, CDC20, HNRNPL, LSM2, CX3CR1, PLAGL1, SNX11, ZEB2, SKP1, PTPRN2, CD36, QKI, LST1, HYOU1, TNNC1, AURKB, RARRES1, OIP5, MS4A6A, TCEAL1, DKK3, RBP1, UNG, PTGER4, SCG2,
CSF1R, EIF1AY, TSPAN8, CEACAM5, PADI2, DAZAP2, LANCL1, FGL2, ADA2, LXN, IL10RB, PCK1, CLEC7A, PHLDA1, CXCL12, FCER1A, EIF4EBP1, SLC4A4, RNASE6, PLA2G2A, TRMT2B, TNNT1, PCSK1, MB, TM9SF3,
NREP, CD86, TMEM14A, SPINK2, SLC39A4, ASH2L, TWIST1, TMEM176A, CD302, PBX1, FERMT1, NEK7, HELLS, ENPP2, ZFAND1, IFRD2, KDM5D, CA2, RCAN2, RNASEH2A, ADAM28, ENO3, SLN, GIMAP4, PDGFRA,
PUF60, NRN1, KCNE4, COL3A1, EPHB2, ACAT2, CHEK2, FCGBP, TNFSF4, PIGP, KYAT3, RPA3, SST, AOC1, TMEM38B, COG7, THY1, DHFR, GATA6, MSLN, COQ8A, CASP2, GAS1, TMEM176B, MS4A4A,
AOX1, UGT2B17, SCG5, CLIC5, ARHGAP15, GPR65, MCM4, NR2F1, EVI2A, AKR7A2, NUP37, AK4, GJA1, PPP1CB, MRPS16, MAGT1, GGH, TDO2, DMD, LSP1, LGALS1, DPYSL3, ATP8B1, LAPTM5, ATP10B,
MYL1, CA9, PRR5L, SLC25A11, LAPTM4B, ZNF264, SELENOP, EIF5A, COLEC11, GBP1, TMEM14B, TIPRL, THBS2, SNCA, KLK8, STAB1, NDFIP1, ASF1B, FXYD3, TARBP1, LMNB1, NEFH, LOXL2, LCP1, HILPDA,
DCXR, HOPX, SYNGR3, TRIM16, C7, RGS1, SPON1, NTS, PLEKHB1, MAGEA3, GLOD4, HLTF, RPS4Y1, NMU, PRKCQ, DLK1, HBB, VCAM1, HCLS1, SUCLG2, GINS1, PNMA2, LPAR1, GPX2, CDH17,
RHOBTB3, SLCO1B3, FABP1, MAP2K6, GNG10, ACTB, ERLIN2, MNDA, CYBB, GATM, SEMA3C, TFF3, NNMT, HPF1, RNF125, TMEM47, AIF1, MT1F, POLE2, SNX7

Down-regulated or lower (243):
ABCA3, AFF1, AHNAK, AIM2, AKAP9, AKR1B1, AMDHD2, APOD, ARL4A, ATF7IP, ATP1B3, BAZ2A, BICD2, BPGM, BRD2, BRD4, BTG1, BTG2, CA12, CAMP, CCDC86, CCL19, CCL20, CD2AP, CD55,
CD79A, CD79B, CDC34, CEACAM6, CEACAM8, CHMP4A, CHRDL1, CLCA2, CLCN7, CLDN4, CNOT4, COBL, CRABP2, CRISP3, CRY2, CRYM, CST6, CTSA, CUL3, CUX1, CX3CL1, CXCL1, CXCL8, CYFIP2, CYP1B1,
DAPK3, DBN1, DCLK1, DDX21, DEFA4, DLC1, DLX5, DNAJC2, DPP4, DPP8, DSP, DUSP4, DUSP5, E4F1, EGR1, EIF3A, EIF5B, EMP1, EMP2, EPCAM, EPS8, ESR1, EYA1, EYA2, F5,
FABP4, FADS3, FAM117A, FIS1, FNDC3B, FXR1, G0S2, GABRP, GADD45A, GAPDH, GNA11, GNL2, GOLGA8A, GPNMB, GSN, GSPT1, HGS, HIP1R, HK2, HMOX1, HOXC10, HOXC6, HP, HSPA1A, HSPA4L,
HSPH1, IL6, INHBA, ISG15, ISG20, JAK1, KANK1, KLHDC10, KLHL21, KMT5B, KRT14, KRT15, KRT16, KRT17, KRT19, KRT5, KRT6B, KRT81, LCN2, LRRFIP1, LTF, LYN, MAFG, MALL, MAMLD1,
MET, MGP, MGRN1, MIA, MMP7, MSX1, MTMR1, MVP, MX1, MYO6, NFATC3, NME4, NUPR1, ORM1, PAX5, PCOLCE2, PDCD4, PDLIM4, PDPK1, PDZK1IP1, PERP, PGGHG, PILRB, PIP, PKP1,
PLA1A, PLAAT3, PLAAT4, PNN, POU2AF1, PPL, PPP1R1A, PRSS8, PSME4, PXDC1, RANBP2, RAP2C, RASGRP1, RBP4, RHCG, RNF40, RRAGC, RRAGD, RSRC2, S100A10, S100A9, SASH1, SCGB1A1, SCGB1D2, SCGB2A2,
SEC14L1, SEC62, SERPINA5, SF3B2, SFRP1, SFTPD, SLC35D1, SLC38A1, SLC6A14, SLCO4A1, SLPI, SMAD7, SORBS2, SOX4, SPAG9, ST3GAL1, STAG3, STAP1, STAT6, STC1, STC2, STK26, STX4, SWAP70, TACC2,
TACSTD2, TAOK3, TAX1BP1, TBL1X, TCF4, TCL1A, TCN1, TENT5A, TFPI2, TGFA, TGM2, TIMM22, TIPARP, TM4SF1, TMC5, TMEM243, TNC, TNFRSF12A, TOP1, TP53BP2, TPD52L1, TPSAB1, TPSB2, TRIP12, TSPYL2,
UCP2, USP3, USP47, USP6NL, USP7, USP9X, VAMP8, VPREB3, VTCN1, WASL, WFDC2, WNK1, YBX3, YES1, ZBTB16, ZBTB43, ZC3HAV1, ZDHHC6

Gene set: SIRPB2
